Organism: Mus musculus
Source: Enrichr library SysMyo Muscle Gene Sets
Set type: genes differentially expressed in disease samples or models against controls
Resource: http://sys-myo.rhcloud.com/

Up-regulated or higher (158):
1110002E22Rik, Acadsb, AI987944, Aldh1l2, Alpk2, Atraid, Banf1, BC031181, Bcap31, Cap2, Casq1, Cbfb, Ccdc134, Ccdc6, Ccn2, Ccnl1, Cdk8, Cep15, Chd1l, Chrna1, Cldn12, Clip1, Col22a1, Col8a2, Cpeb1,
Cpsf7, Crebbp, Cryz, Cst3, Dag1, Dagla, Ddx17, Dgkz, Dhx30, Dicer1, Dkk3, Ehbp1l1, Enho, Eprs1, Fam76a, Fam98a, Fam98b, Farsb, Fastkd1, Fhip2b, Fsd2, Fus, Gars1, Gask1b, Gid8,
Glrx2, GM16586, Gm5393, Gpatch8, Grb10, Gsk3b, Gstm1, Gtf2h1, Hacd3, Inafm1, Ints15, Ints6l, Ipo9, Ireb2, Irgm2, Ist1, Jph2, Kcnq1ot1, Klhdc3, Klhl30, Knop1, Ky, Laptm4b, Tbx1, Lpar6,
Lsm10, Lsp1, Malat1, Man2a2, Man2c1, Mier3, Minpp1, Morc3, Mrps34, Myg1, Mylk4, Myod1, Naxe, Ncbp2, Drg1, Nedd4, Neo1, Nlrx1, Nrep, Nt5dc3, Obscn, Pak1ip1, Pank3, Pde4dip, Peg3,
Phc1, Pip4k2b, Pnpla7, Poll, Ppa1, Ppic, Ppp2r1a, Ppp4r2, Prkag3, Prxl2b, Psmg2, Pvalb, Pxn, Qrsl1, Rab3gap1, Ralgapb, Rbm10, Reep1, Rexo2, Rfx5, Rgcc, Rock2, Rpa1, Rpn1, Sbno1,
Scn4b, Sec16a, Sh3bgr, Shisa4, Ski, Slx9, Smarce1, Smug1, Srebf1, Ssh2, Stk11ip, Supt5, Svil, Thoc2l, Tmbim6, Tmem160, Tmem170b, Tmem182, Trappc8, Trim41, Ubn2, Utp4, Wdr7, Wnk1, Xpc,
Ywhae, Zbtb16, Zc3h13, Zcchc7, Zfp275, Zfp612, Zfp622, Zmynd11

Set: MGS1395 Murine muscle 2d post treatment TLR4 agonist SE v control PBS treated GSE43373
Study: GSE43373
